Organism: Homo sapiens
Source: Enrichr library LINCS L1000 Chem Pert
Set type: genes differentially expressed after treatment with a drug or compound
Resource: https://clue.io/

Up-regulated or higher (89):
PNMA2 COQ8A EP300 TNFRSF10B ERGIC3 C2orf72 KNG1 DRAM1 PTPN21 CACTIN AHCYL2 DICER1 CLN3 ITGB3BP ESR1 LOXL1 ALOX5AP AGRN CTF1 NRF1 PKIG SPACA9 SYNGR3 C5 HEBP2
AMZ2 EDEM3 DBP DCAF11 BMP3 CASKIN2 ERLIN1 CST8 ANKRD12 NR1H2 NOL3 KCNMA1 C2orf68 CLCN4 NPHP4 CLCN7 AASS ATP2A2 AQP1 ANK1 POLG2 CCDC144A STX16 CACNA1I EVI5
AMT HAVCR1 ALDOB CAPRIN1 GCLC RASGRF1 SKIC2 BABAM2 MELK SMC1A CPNE3 KRIT1 ZNF329 MYLK STX1A NR0B2 CANT1 DTNA C1orf56 B9D2 XK ANXA2P1 ATP5MJ POLD4 HUS1
TM4SF1 ANXA2P2 APIP PKP3 PTK2B LRBA CD81 CDHR1 KCNK5 ABCA1 HSPH1 APOE HIPK2 AURKA

Down-regulated or lower (40):
- CNGB1 (cyclic nucleotide gated channel subunit beta 1)
- BLMH (bleomycin hydrolase)
- RFX5 (regulatory factor X5)
- APOC4 (apolipoprotein C4)
- BNIP3L (BCL2 interacting protein 3 like)
- NPC1 (NPC intracellular cholesterol transporter 1)
- SEC22B (SEC22 homolog B, vesicle trafficking protein)
- TGFBR2 (transforming growth factor beta receptor 2)
- FOXP3 (forkhead box P3)
- DPT (dermatopontin)
- HMOX2 (heme oxygenase 2)
- ATXN2L (ataxin 2 like)
- TMEM230 (transmembrane protein 230)
- APOE (apolipoprotein E)
- HES1 (hes family bHLH transcription factor 1)
- NALF2 (NALCN channel auxiliary factor 2)
- FKBP4 (FKBP prolyl isomerase 4)
- CETN3 (centrin 3)
- PYGL (glycogen phosphorylase L)
- TACC2 (transforming acidic coiled-coil containing protein 2)
- CNTNAP1 (contactin associated protein 1)
- ANO10 (anoctamin 10)
- APOOL (apolipoprotein O like)
- FOLH1 (folate hydrolase 1)
- ACOX1 (acyl-CoA oxidase 1)
- PDE4DIP (phosphodiesterase 4D interacting protein)
- CDC14B (cell division cycle 14B)
- APOF (apolipoprotein F)
- ASGR2 (asialoglycoprotein receptor 2)
- QTMAN (queuosine-tRNA mannosyltransferase)
- ENPP1 (ectonucleotide pyrophosphatase/phosphodiesterase 1)
- GNA15 (G protein subunit alpha 15)
- ARHGAP35 (Rho GTPase activating protein 35)
- CLK4 (CDC like kinase 4)
- MRPL19 (mitochondrial ribosomal protein L19)
- CPSF7 (cleavage and polyadenylation specific factor 7)
- EFCAB14 (EF-hand calcium binding domain 14)
- LINC00652 (long independently transcribed non-coding RNA 652)
- ADGRE3 (adhesion G protein-coupled receptor E3)
- TOR1A (torsin family 1 member A)

Gene list: CPC006 VCAP 6H-BRD-K68548958-20.0
